Proteasome Instrumental Gain-Of-Function Missense GSE68248 1
Homo sapiens, Enrichr library RNAseq Automatic GEO Signatures Human

Study: GSE68248
Set type: genes differentially expressed between conditions of a GEO RNA-seq study

Up-regulated or higher (250):
HECTD3, SPRY2, MYH15, BKGD, TXNIP, NOL4L, FOXQ1, FAM114A1, CXCL1, COL18A1, TGFBR2, GSN, GLS, AKR1C3, B4GALT5, ITGA10, MIB2, PGM2L1, ZBTB47, TSPAN8, JUND, TM9SF2, CHPF, DMPK, MT1E,
ABHD12B, SLC17A5, CALB2, PLEKHA7, HMGCS1, TECPR2, ADAMTS12, PDE7B, ZFAND5, PLOD2, HHLA2, NR1H2, GABARAPL1, CD164, ZNF385A, ATXN1, TLR4, NACC2, PAX8, RNF19A, FMOD, NHERF2, MANSC1, FURIN, CREB3L3,
RRAD, PMEPA1, PITPNM2, CSF1, TMEM167A, H2BC5, OTUD1, CBLB, REPS2, ACACA, ADAMTS9, LBH, ATP8A1, GDF15, GGT1, MRPS6, PBXIP1, ZFTA, TCN1, AQP3, RNF44, PEG10, MDGA1, POFUT2, CST1,
GRAMD2B, WASF3, TLE1, CDS2, ADM, SHC3, SLC4A11, PDXDC1, WEE1, VGLL4, CLDN2, AKR1C2, SCGB3A2, MCFD2, CXCR4, NEDD9, SERPINE2, LURAP1L, MICB, POLD4, EEIG1, GTF2IP1, SNX30, TPRG1L, BCL6,
STX6, BMF, ARF4, CST3, CREBRF, KLHL24, ERRFI1, LFNG, SLC6A9, TBC1D3L, TTC3, KIAA0319L, CALCOCO1, SQSTM1, COL7A1, SAP30L, TCP11L2, GLCCI1, DHCR24, DYRK1B, APP, ATOSB, CTSD, SEC24D, SLC5A3,
SYT12, MAPK8IP3, GM2A, ATP1B1, PECAM1, CD22, RHOJ, CDK2AP1, SOX4, AKR1B1, PNRC1, TNFSF15, VSTM2L, ZBTB4, ZSWIM4, NKIRAS2, FILIP1L, TRIB2, MBTD1, MGAT4B, TMEM38A, PRSS2, CST4, ACSL5, FBXO33,
GRB2, COA1, GALNT3, PITPNA, ARHGEF3, NCF2, H2AC6, STC1, LEPROT, PLEK2, NR4A2, NT5DC2, ZC3H12A, LPIN1, AMPD3, PIEZO2, DMBT1, RHOBTB3, NUAK1, GFPT2, INPP5A, HPGD, LOX, FMNL2, ELOVL6,
ZNF114, EDIL3, TIMP2, H1-2, HID1, GOLGA2, FAM89B, AL031664.1, COLGALT2, ARFGAP1, DAP, H4C9, ANKRD10, CSGALNACT2, HMGA2, MEX3C, MAPK13, MIA2, PSKH1, CAPN8, RAB11FIP1, RNF145, TIMP3, BTG1, PCSK9,
SERINC3, CASTOR3P, RAB17, AKR1C1, MXD4, AP1S2, NBEAL2, AMPD2, SCD, BMP4, RESF1, TGFBR1, HTRA1, SLC35E2B, ULK1, KLF11, HAS3, VPS4B, CPEB2, EPHX1, E2F7, HBP1, FASN, SRPRA, AVL9,
VASN, LRRC2, KDELR2, SMIM14, PINK1, ARL4C, CHPF2, H2BC12, AC009237.8, FAM222B, MAGED1, FLRT2, NUDT4, SLC38A2, CLIP4, ABHD2, HCAR1, PSAP, PROX1, FKBP1A, MTF1, ITGB8, MAL2, BFSP1, CYP1A1

Down-regulated or lower (250):
ABHD5, AC013461.1, ACLY, ACTR2, ADAM9, ADAT1, ADGRG6, AIDA, AKAP12, ANKFY1, APOL1, APOL6, ARF6, ARHGAP11A, ARHGAP19, ARPIN, ATAD2, ATF1, ATP2A2, ATP6V1B2, AURKA, BRCA1, C6orf62, CACYBP, CAMK1,
CAND1, CARNMT1, CCDC34, CCNA1, CCNB1, CCNE2, CCT8, CD274, CDC50A, CDCA7, CDCA7L, CENPE, CEP20, CGAS, CHEK1, CLN6, CLSPN, COA4, COL12A1, COPB2, CREBL2, CSPG4, CTNNAL1, CTPS1, CUL5,
CYCS, DAZAP2, DCAF12, DCLRE1B, DDX50, DDX60, DENR, DEPDC1B, DHFR, DLAT, DSCC1, DTX3L, E2F8, EHBP1, EIF5B, ELOVL5, EMP1, ERLIN2, EXO1, FAM111B, FAM168A, FAM169A, FANCD2, FAR1, FBXW11,
FKBP5, FPGT, FREM2, FSTL1, G3BP1, GATAD2A, GCLM, GCNT2, GGCT, GTPBP4, GULP1, GXYLT1, H1-0, H2AZ1, HAUS2, HELLS, HLCS, HMGN2, HNRNPAB, HPRT1, HPS5, HPSE, HSDL2, HSPA4L, HYCC1,
ICMT, IFI44, IFIT3, IGFBP3, IPO8, ITGB4, KIF15, KLHL15, KNL1, LAMB1, LAP3, LPAR1, LRRC8C, MAD2L1, MAGT1, MAOA, MCM10, MCM6, MED20, MELK, MINDY2, MIS18BP1, MMS22L, MRPL19, MRPS16,
MSN, MTHFD1, MTHFD1L, MTLN, MYO6, MYRF, NAPG, NASP, NCAPG, NEDD4L, NIBAN1, NKIRAS1, NLK, NOLC1, NUDT15, NUP205, NUP54, OAS3, OASL, P3H2, PAG1, PAPOLA, PARP1, PCNA, PCYOX1,
PDIA4, PEA15, PEX19, PFAS, PGM2, PHLDB2, PLAU, PM20D2, POLA1, POLR1F, POLR1H, PPIP5K2, PPT2, PRKAR2A, PROCR, PRSS12, PSAT1, PSIP1, PSMA2, PSMB8, PSMC1, PTGES3, PTS, PYGL, RAB14,
RAB37, RAVER2, RBM14, RFC2, RFC3, RFC4, RHNO1, RMI1, RNF168, RNPEP, RPL22L1, RRM1, RRM2, SART3, SDC1, SEH1L, SEMA3A, SEMA4F, SEPTIN11, SERTAD2, SETX, SKP2, SLC25A20, SLC25A24, SLC25A3,
SLC25A30, SLC26A2, SLC35F2, SLC39A10, SLC39A14, SLC9A6, SNRPD3, SOAT1, SPC24, SPC25, SPDL1, SPRING1, SPTY2D1, STARD7, STRN3, SUPT16H, SUSD5, SYNE3, TAP1, TAP2, TCF19, TDG, TENT5C, THAP12, TLNRD1,
TLR3, TM7SF3, TMEM41A, TMEM87B, TMPO, TNKS2, TOR1B, TP53, TPM1, TRABD2A, TRIM14, TUBGCP3, UBA3, UBASH3B, UGCG, UHMK1, UHRF1, USP1, USP22, WARS2, WDR43, WDR76, YAP1, ZNF788P, ZWINT
